# AF-92-EP16_0.1uM

Organism: Homo sapiens
Source: Harmonizome dataset NIBR DRUG-seq U2OS MoA Box Gene Expression Profiles
Set type: drug perturbation
Association: gene-drug perturbation associations by differential expression of gene following drug perturbation
Measurement: gene expression by RNA-seq

Dose=0.1uM, (2S,4R)-N-[(2S)-1-(1,3-benzoxazol-2-yl)-1-oxobutan-2-yl]-4-[(4-bromo-2-fluorophenyl)methoxy]-1-[(2R)-2-(methanesulfonamido)-4-piperidin-4-ylbutanoyl]pyrrolidine-2-carboxamide (Novartis, 25019356)

Increased expression (1):
- PASD1 (PAS domain containing repressor 1)

Link: https://pubchem.ncbi.nlm.nih.gov/compound/25019356
